CPC006 SKLU1 6H-px12-30.0
Homo sapiens, Enrichr library LINCS L1000 Chem Pert

Set type: genes differentially expressed after treatment with a drug or compound
Resource: https://clue.io/

Up-regulated or higher (98):
- AAK1 (AP2 associated kinase 1)
- ACSBG1 (acyl-CoA synthetase bubblegum family member 1)
- ADAMTS8 (ADAM metallopeptidase with thrombospondin type 1 motif 8)
- ADGRE5 (adhesion G protein-coupled receptor E5)
- AMPH (amphiphysin)
- AMZ2 (archaelysin family metallopeptidase 2)
- ANKRD36BP2 (ankyrin repeat domain 36B pseudogene 2)
- AOX1 (aldehyde oxidase 1)
- AP2S1 (adaptor related protein complex 2 subunit sigma 1)
- APOE (apolipoprotein E)
- AQP1 (aquaporin 1 (Colton blood group))
- ARL4D (ARF like GTPase 4D)
- ARL6IP1 (ARL6 interacting reticulophagy regulator 1)
- ASIC2 (acid sensing ion channel subunit 2)
- ASMTL (acetylserotonin O-methyltransferase like)
- ATP11A (ATPase phospholipid transporting 11A)
- BBX (BBX high mobility group box domain containing)
- BHLHE40 (basic helix-loop-helix family member e40)
- BID (BH3 interacting domain death agonist)
- BSPRY (B-box and SPRY domain containing)
- C11orf71 (chromosome 11 open reading frame 71)
- CAB39 (calcium binding protein 39)
- CALU (calumenin)
- CAPN6 (calpain 6)
- CASP6 (caspase 6)
- CCDC59 (coiled-coil domain containing 59)
- CCL18 (C-C motif chemokine ligand 18)
- CEBPD (CCAAT enhancer binding protein delta)
- CEP72 (centrosomal protein 72)
- CHD7 (chromodomain helicase DNA binding protein 7)
- CNOT6 (CCR4-NOT transcription complex subunit 6)
- COL1A1 (collagen type I alpha 1 chain)
- CPS1-IT1 (CPS1 intronic transcript 1)
- CREB3L1 (cAMP responsive element binding protein 3 like 1)
- CREM (cAMP responsive element modulator)
- CRY2 (cryptochrome circadian regulator 2)
- CSF2RA (colony stimulating factor 2 receptor subunit alpha)
- CST8 (cystatin 8)
- CTBS (chitobiase)
- CTRB2 (chymotrypsinogen B2)
- CXCR3 (C-X-C motif chemokine receptor 3)
- DICER1 (dicer 1, ribonuclease III)
- DMD (dystrophin)
- DNAJC15 (DnaJ heat shock protein family (Hsp40) member C15)
- DNTTIP2 (deoxynucleotidyltransferase terminal interacting protein 2)
- DTNB (dystrobrevin beta)
- DYNLT1 (dynein light chain Tctex-type 1)
- EHD3 (EH domain containing 3)
- ERG (ETS transcription factor ERG)
- EZH1 (enhancer of zeste 1 polycomb repressive complex 2 subunit)
- F11R (F11 receptor)
- FKBP14 (FKBP prolyl isomerase 14)
- GNRHR (gonadotropin releasing hormone receptor)
- GPATCH1 (G-patch domain containing 1)
- GPC4 (glypican 4)
- H3C11 (H3 clustered histone 11)
- HCG4 (HLA complex group 4)
- HCG4B (HLA complex group 4B)
- HERC6 (HECT and RLD domain containing E3 ubiquitin protein ligase family member 6)
- HLF (HLF transcription factor, PAR bZIP family member)
- HLTF (helicase like transcription factor)
- HSP90B1 (heat shock protein 90 beta family member 1)
- HSPG2 (heparan sulfate proteoglycan 2)
- IFNA2 (interferon alpha 2)
- IL13RA1 (interleukin 13 receptor subunit alpha 1)
- ITGB3BP (integrin subunit beta 3 binding protein)
- KERA (keratocan)
- KHSRP (KH-type splicing regulatory protein)
- KIF15 (kinesin family member 15)
- KIF5C (kinesin family member 5C)
- LMO4 (LIM domain only 4)
- LSM14A (LSM14A mRNA processing body assembly factor)
- MELK (maternal embryonic leucine zipper kinase)
- MNAT1 (MNAT1 component of CDK activating kinase)
- MTERF3 (mitochondrial transcription termination factor 3)
- MVB12B (multivesicular body subunit 12B)
- NIPSNAP1 (nipsnap homolog 1)
- NOX4 (NADPH oxidase 4)
- NREP (neuronal regeneration related protein)
- NTRK2 (neurotrophic receptor tyrosine kinase 2)
- NUBP2 (NUBP iron-sulfur cluster assembly factor 2, cytosolic)
- OAT (ornithine aminotransferase)
- PAX8 (paired box 8)
- POLR1C (RNA polymerase I and III subunit C)
- PRCP (prolylcarboxypeptidase)
- PRKAG2 (protein kinase AMP-activated non-catalytic subunit gamma 2)
- PTK2B (protein tyrosine kinase 2 beta)
- PTPN1 (protein tyrosine phosphatase non-receptor type 1)
- PUDP (pseudouridine 5'-phosphatase)
- RASGRF1 (Ras protein specific guanine nucleotide releasing factor 1)
- RETREG2 (reticulophagy regulator family member 2)
- RRP1B (ribosomal RNA processing 1B)
- STIMATE (STIM activating enhancer)
- STX1A (syntaxin 1A)
- TMCO1 (transmembrane and coiled-coil domains 1)
- UBE2C (ubiquitin conjugating enzyme E2 C)
- UBE3B (ubiquitin protein ligase E3B)
- URI1 (URI1 prefoldin like chaperone)

Down-regulated or lower (110):
- CDC42BPA (CDC42 binding protein kinase alpha)
- PRKG1 (protein kinase cGMP-dependent 1)
- ARHGAP33 (Rho GTPase activating protein 33)
- IGF1R (insulin like growth factor 1 receptor)
- IGFALS (insulin like growth factor binding protein acid labile subunit)
- MINDY1 (MINDY lysine 48 deubiquitinase 1)
- ABI2 (abl interactor 2)
- DNMT1 (DNA methyltransferase 1)
- AFF1 (ALF transcription elongation factor 1)
- SYNRG (synergin gamma)
- GUF1 (GTP binding elongation factor GUF1)
- DBR1 (debranching RNA lariats 1)
- ULK2 (unc-51 like autophagy activating kinase 2)
- IFNA14 (interferon alpha 14)
- ALG12 (ALG12 alpha-1,6-mannosyltransferase)
- MAP1LC3B (microtubule associated protein 1 light chain 3 beta)
- HBB (hemoglobin subunit beta)
- KYAT3 (kynurenine aminotransferase 3)
- ADRA1A (adrenoceptor alpha 1A)
- CSGALNACT2 (chondroitin sulfate N-acetylgalactosaminyltransferase 2)
- KCNK7 (potassium two pore domain channel subfamily K member 7)
- SKIC2 (SKI2 subunit of superkiller complex)
- NPEPL1 (aminopeptidase like 1)
- CHRD (chordin)
- PREPL (prolyl endopeptidase like)
- LMX1B (LIM homeobox transcription factor 1 beta)
- HESX1 (HESX homeobox 1)
- RREB1 (ras responsive element binding protein 1)
- DAXX (death domain associated protein)
- ANK1 (ankyrin 1)
- LAMC3 (laminin subunit gamma 3)
- SFRP1 (secreted frizzled related protein 1)
- ACTN2 (actinin alpha 2)
- STK39 (serine/threonine kinase 39)
- AKAP7 (A-kinase anchoring protein 7)
- PVR (PVR cell adhesion molecule)
- AURKA (aurora kinase A)
- IMPDH1 (inosine monophosphate dehydrogenase 1)
- HBS1L (HBS1 like translational GTPase)
- DUSP3 (dual specificity phosphatase 3)
- LOC440792
- AKAP9 (A-kinase anchoring protein 9)
- HDC (histidine decarboxylase)
- REEP4 (receptor accessory protein 4)
- BBIP1 (BBSome interacting protein 1)
- ANAPC5 (anaphase promoting complex subunit 5)
- DRD1 (dopamine receptor D1)
- ARID4B (AT-rich interaction domain 4B)
- FPGS (folylpolyglutamate synthase)
- GZMK (granzyme K)
- FASTKD5 (FASTK mitochondrial RNA regulator 5)
- KIF18B (kinesin family member 18B)
- KIAA0509
- API5 (apoptosis inhibitor 5)
- GPAA1 (glycosylphosphatidylinositol anchor attachment 1)
- ANK2 (ankyrin 2)
- IL1R1 (interleukin 1 receptor type 1)
- BLOC1S1 (biogenesis of lysosomal organelles complex 1 subunit 1)
- GPHN (gephyrin)
- ANGPT2 (angiopoietin 2)
- CREB1 (cAMP responsive element binding protein 1)
- ZNF132 (zinc finger protein 132)
- DHX9 (DExH-box helicase 9)
- DYNC1LI2 (dynein cytoplasmic 1 light intermediate chain 2)
- KLHL26 (kelch like family member 26)
- CRB1 (crumbs cell polarity complex component 1)
- COPB2 (coat protein complex I subunit beta 2)
- TRAM2 (translocation associated membrane protein 2)
- DMPK (DM1 protein kinase)
- MYCBP2 (MYC binding protein 2)
- ITCH (itchy E3 ubiquitin protein ligase)
- ITFG2 (integrin alpha FG-GAP repeat containing 2)
- AKT2 (AKT serine/threonine kinase 2)
- CNOT4 (CCR4-NOT transcription complex subunit 4)
- FBXO11 (F-box protein 11)
- RPA1 (replication protein A1)
- RADX (RPA1 related single stranded DNA binding protein, X-linked)
- CYTH2 (cytohesin 2)
- CDK7 (cyclin dependent kinase 7)
- GJD2 (gap junction protein delta 2)
- CD3E (CD3 epsilon subunit of T-cell receptor complex)
- OXA1L (OXA1L mitochondrial inner membrane insertase)
- CPNE6 (copine 6)
- CADM4 (cell adhesion molecule 4)
- DCAF8 (DDB1 and CUL4 associated factor 8)
- BRD3OS (BRD3 opposite strand)
- FEM1B (fem-1 homolog B)
- FZR1 (fizzy and cell division cycle 20 related 1)
- VCL (vinculin)
- ZNF318 (zinc finger protein 318)
- DUT (deoxyuridine triphosphatase)
- LOC440434
- TBP (TATA-box binding protein)
- CREBBP (CREB binding lysine acetyltransferase)
- CD164 (CD164 molecule)
- WIPI1 (WD repeat domain, phosphoinositide interacting 1)
- PWP1 (PWP1 homolog, endonuclein)
- NPM1 (nucleophosmin 1)
- BIN3-IT1 (BIN3 intronic transcript 1)
- CXCR5 (C-X-C motif chemokine receptor 5)
- CDC42EP1 (CDC42 effector protein 1)
- GNAT1 (G protein subunit alpha transducin 1)
- ELAVL1 (ELAV like RNA binding protein 1)
- PPFIBP2 (PPFIB scaffold protein 2)
- CUL4B (cullin 4B)
- CCKAR (cholecystokinin A receptor)
- ARIH2 (ariadne RBR E3 ubiquitin protein ligase 2)
- TBC1D1 (TBC1 domain family member 1)
- IKBKB (inhibitor of nuclear factor kappa B kinase subunit beta)
- HSPA13 (heat shock protein family A (Hsp70) member 13)
